Organism: Homo sapiens
Source: Harmonizome dataset Tahoe Therapeutics Tahoe 100M Perturbation Atlas
Set type: drug perturbation
Association: gene-drug perturbation associations by differential expression of gene following drug perturbation
Measurement: gene expression by RNA-seq

Increased expression (100):
- HSP90B1 (heat shock protein 90 beta family member 1)
- EGLN3 (egl-9 family hypoxia inducible factor 3)
- GFPT1 (glutamine--fructose-6-phosphate transaminase 1)
- NRIP1 (nuclear receptor interacting protein 1)
- OARD1 (O-acyl-ADP-ribose deacylase 1)
- GOLGB1 (golgin B1)
- PDIA3 (protein disulfide isomerase family A member 3)
- CANX (calnexin)
- ATP2C2 (ATPase secretory pathway Ca2+ transporting 2)
- RNF43 (ring finger protein 43)
- ZMYND8 (zinc finger MYND-type containing 8)
- BTBD9 (BTB domain containing 9)
- RAD51B (RAD51 paralog B)
- CALR (calreticulin)
- NCKAP5 (NCK associated protein 5)
- HDLBP (high density lipoprotein binding protein)
- HYOU1 (hypoxia up-regulated 1)
- MBNL2 (muscleblind like splicing regulator 2)
- PRRC2C (proline rich coiled-coil 2C)
- TXNIP (thioredoxin interacting protein)
- PRELID2 (PRELI domain containing 2)
- HSPA5 (heat shock protein family A (Hsp70) member 5)
- P4HB (prolyl 4-hydroxylase subunit beta)
- PHF3 (PHD finger protein 3)
- CALU (calumenin)
- AKAP9 (A-kinase anchoring protein 9)
- MEIS2 (Meis homeobox 2)
- P4HA1 (prolyl 4-hydroxylase subunit alpha 1)
- PTBP3 (polypyrimidine tract binding protein 3)
- RACK1 (receptor for activated C kinase 1)
- CD46 (CD46 molecule)
- BICRAL (BICRA like chromatin remodeling complex associated protein)
- DHRS3 (dehydrogenase/reductase 3)
- MPHOSPH8 (M-phase phosphoprotein 8)
- DNAJC3 (DnaJ heat shock protein family (Hsp40) member C3)
- ELF3 (E74 like ETS transcription factor 3)
- GPATCH8 (G-patch domain containing 8)
- ZKSCAN1 (zinc finger with KRAB and SCAN domains 1)
- CHD9 (chromodomain helicase DNA binding protein 9)
- MAN1A1 (mannosidase alpha class 1A member 1)
- CPEB4 (cytoplasmic polyadenylation element binding protein 4)
- ATP1B1 (ATPase Na+/K+ transporting subunit beta 1)
- APLP2 (amyloid beta precursor like protein 2)
- SNTB1 (syntrophin beta 1)
- B4GALT5 (beta-1,4-galactosyltransferase 5)
- PTEN (phosphatase and tensin homolog)
- RHOBTB3 (Rho related BTB domain containing 3)
- DSPP (dentin sialophosphoprotein)
- IFNGR1 (interferon gamma receptor 1)
- ZMYM2 (zinc finger MYM-type containing 2)
- ENOX1 (ecto-NOX disulfide-thiol exchanger 1)
- LOC112694756 (uncharaterized LOC112694756)
- MYH9 (myosin heavy chain 9)
- GBE1 (1,4-alpha-glucan branching enzyme 1)
- ATM (ATM serine/threonine kinase)
- VEGFA (vascular endothelial growth factor A)
- LUC7L3 (LUC7 like 3 pre-mRNA splicing factor)
- NCOR1 (nuclear receptor corepressor 1)
- SREBF2 (sterol regulatory element binding transcription factor 2)
- NUCB2 (nucleobindin 2)
- EIF4B (eukaryotic translation initiation factor 4B)
- DIAPH3 (diaphanous related formin 3)
- MICU1 (mitochondrial calcium uptake 1)
- HNRNPA1 (heterogeneous nuclear ribonucleoprotein A1)
- DYNC2I1 (dynein 2 intermediate chain 1)
- MBOAT2 (membrane bound glycerophospholipid O-acyltransferase 2)
- EHF (ETS homologous factor)
- IL20RA (interleukin 20 receptor subunit alpha)
- ARHGEF12 (Rho guanine nucleotide exchange factor 12)
- TAOK3 (TAO kinase 3)
- KMT5B (lysine methyltransferase 5B)
- PTPN1 (protein tyrosine phosphatase non-receptor type 1)
- TTC3 (tetratricopeptide repeat domain 3)
- GOLGA2 (golgin A2)
- TMED2 (transmembrane p24 trafficking protein 2)
- GOLGA4 (golgin A4)
- SAMD4A (sterile alpha motif domain containing 4A)
- CSNK1A1 (casein kinase 1 alpha 1)
- PPARGC1A (PPARG coactivator 1 alpha)
- GRK3 (G protein-coupled receptor kinase 3)
- RPL12 (ribosomal protein L12)
- EEF2 (eukaryotic translation elongation factor 2)
- PDIA4 (protein disulfide isomerase family A member 4)
- LSM14A (LSM14A mRNA processing body assembly factor)
- PPP1CB (protein phosphatase 1 catalytic subunit beta)
- HBS1L (HBS1 like translational GTPase)
- BCLAF1 (BCL2 associated transcription factor 1)
- RASSF6 (Ras association domain family member 6)
- KCNK1 (potassium two pore domain channel subfamily K member 1)
- HUWE1 (HECT, UBA and WWE domain containing E3 ubiquitin protein ligase 1)
- TMF1 (TATA element modulatory factor 1)
- IRF1 (interferon regulatory factor 1)
- PJA2 (praja ring finger ubiquitin ligase 2)
- DIS3 (DIS3 exosome endoribonuclease and 3'-5' exoribonuclease)
- PHF21A (PHD finger protein 21A)
- PDK3 (pyruvate dehydrogenase kinase 3)
- WDR26 (WD repeat domain 26)
- AHNAK (AHNAK nucleoprotein)
- ARRDC3 (arrestin domain containing 3)
- PABPC1 (poly(A) binding protein cytoplasmic 1)

Decreased expression (100):
RNF213 EPSTI1 EGR1 STAT1 MX2 ANXA2 AREG MACC1 RIGI GAPDH SP100 VCL ERBIN RAB7A TJP1 C6orf132 PERP IFI6 STS RSAD2 ITGA6 PTMA LMO7 IFIT3 MX1
ARHGAP26 NPSR1 LOC102724023 ACTG1 IFIT2 B2M EPS8 MYO1E OAS2 BCL2L1 SLC12A2 TM4SF1 YWHAZ TPT1 FNDC3B HSP90AA1 GCLC AKAP13 INPP4B DDX60L TNFRSF21 PARP14 IFIH1 LYZ NR6A1
ETV6 TM4SF19 NFAT5 XAF1 FTL CTNNA1 KLF6 POTEF SPATA13 VMP1 SIPA1L1 GMDS PLSCR1 ANKRD10 EXT1 EFNB2 NT5C2 HCN1 STK24 ZNF292 MUC20 CLOCK TSHZ2 NPEPPS ZNFX1
PLA2G2A EZR PMP22 CLDN4 SLC7A1 CYSTM1 ANXA11 SAMD9 S100A6 TACSTD2 NABP1 CXCL8 NCOA7 ST14 SPAG9 IFITM3 CATSPERB CMPK2 LAMA4 OXSR1 PHLDA1 OAS1 MT2A RPL7L1 ZHX2

Gene list: Levobupivacaine (hydrochloride)_COLO 205
Levobupivacaine (hydrochloride) perturbation in COLO 205 cell line (Tahoe Therapeutics)
